Organism: Mus musculus
Source: Enrichr library TF Perturbations Followed by Expression
Set type: genes differentially expressed after knockdown, knockout, mutation or overexpression of the named gene
Resource: http://www.ncbi.nlm.nih.gov/geo/

Up-regulated or higher (230):
Actb, Actg1, Agrn, Akr1a1, Alg2, Anapc5, Apcdd1, Hap1, Aqp4, Arf1, Arf4, Arpc2, Arpc3, Atp5if1, Atp6v1g1, Atxn10, B4galt2, Banf1, Basp1, Btf3, Bzw2, Cadm1, Calm3, Camk2b, Cct4,
Cd200, Cd24a, Cdk4, Cirbp, Cnn3, Col1a1, Col1a2, Copa, Cops6, Cpne6, Crmp1, Ctnnb1, Ctnnd2, Dbi, Dcx, Ddx39b, Deaf1, Dlx1, Dnaaf10, Dnaja1, Dpysl3, Dscaml1, Dstn, Dynll1, Eef1a1,
Ehmt2, Eid1, Erh, Ewsr1, Fabp5, Fabp7, Flot1, Gap43, Gh, Glo1, Gnai3, Gnb2, Gng3, Gng5, H19, H2ac6, H2az2, H3f3b, Hint1, Hk1, Hmgb3, Hmgn1, Hnrnpa2b1, Hsbp1, Igfbp2,
Islr, Jpt1, Laptm4a, Ldha, Ly6h, Macf1, Maged1, Maged2, Mapt, Marchf6, Marcks, Marcksl1, Mef2c, Meg3, Mllt11, Morf4l2, Pfn2, Mrpl52, Ncam1, Ndn, Ndufa7, Ndufb6, Nfib, Nnat, Npm1,
Nras, Nsg2, Nucleolin, Pabpc1, Pafah1b1, Park7, Pcbp1, Pcdha2, Pdcd4, Pdha1, Pgrmc1, Pisd, Pja1, Pkia, Plk2, Ccn3, Ppib, Ppp1r14b, Ppp2r1a, Ppp2r2b, Ppp2r5c, Prmt1, Psd, Psma6, Psmb3,
Psmb6, Ptgds, Ptma, Ptms, Ptprs, Ptprz1, Rac1, Rack1, Ran, Ranbp1, Rbbp7, Rbm3, Reep1, Rnf5, Rpl10, Rpl10a, Rpl13, Rpl18, Rpl19, Rpl21, Rpl23a, Rpl27a, Rpl28, Rpl3, Rpl34,
Rpl36, Rpl37, Rpl37a, Rpl41, Rpl5, Rpl6, Rpl7, Rpl7a, Rpl8, Rplp0, Rplp1, Rps10, Rps11, Rps15a, Rps19, Rps2, Rps23, Rps24, Rps26, Rps27a, Rps28, Rps3, Rps4x, Rps5, Rps6,
Rps7, S100a13, S100a6, Sar1a, Sec61a2, Sec61b, Sec61g, Selenot, Septin9, Spp1, Sh3bgrl, Slc1a4, Slc3a2, Slc4a3, Slc7a5, Smarcc1, Snca, Snrpd2, Snrpe, Snrpg, Snu13, Snx4, Sox11, Sox2, Sox4,
Srsf2, Srsf6, Ssbp2, Ssx2ip, St6galnac5, Stmn1, Stmn2, Stmn4, Stx1a, Sumo3, Tcf4, Thra, Tmsb10, Tmsb4x, Tpgs2, Tpt1, Trim28, Tuba1a, Tuba1b, Tuba1c, Tubb2a, Tubb3, U2af1, Ubl5, Uchl1,
Vbp1, Wdr13, Wdr6, Xpr1, Ybx1

Down-regulated or lower (320):
Gabra1, Dvl1, Nefh, Pgam1, Ppp3r1, Scg2, Samd4b, Zc3h3, Tmem259, Cox6a1, Myl12b, Gja1, Rap1gap, Mt3, Clk1, Lrp1, Septin7, Pgm2, Rsrp1, Pcsk1n, Hpcal1, Aldoc, Polr2k, Rgs8, Chgb,
Zic1, Jund, Tagln3, Tmeff2, Sult4a1, Map1lc3b, Gstm5, Slc6a9, Aco2, Hadhb, Mxd4, Aldoa, Pkm, Isca1, Ywhaz, Wbp2, Polr2a, Nptx1, Klf9, Hsp90ab1, Adgrl1, Nomo1, Rnf208, Cd9, Nfe2l1,
Akt2, Gpr37l1, Myh14, Sparc, Rnf10, Cyfip2, Gabra6, Cfl1, Mybpc3, Alas2, Stard10, Rnf112, Spop, Hpca, Psap, Clu, Pacsin1, Atp1b2, Aatk, Rtn4, Dennd5a, Nefl, Abhd8, Ndufs5, Neurod1,
Ndrg2, Micos10, Nudcd3, Kcna1, Sprr1b, Cox7c, Stxbp1, Lats2, Rnf13, Fkbp2, Snap25, Pvalb, Cldn11, Rnasek, Vamp2, Pip5k1c, Cx3cl1, Prkcd, Ckb, Pla2g7, H1f0, Rhog, Tpi1, S100b, Itih3,
Bcar1, Ap1s1, Dynll2, Krr1, Bcat1, Retreg2, Olfm1, Jph3, Josd2, Mpp3, Ndrg1, Laptm4b, Syn2, Hsph1, Abhd16a, Ttr, Slc22a17, Sparcl1, Gltp, Gapdh, Ina, Ctsd, Git1, Bin1, H2bc4,
Ndufb5, Gabbr1, Ifitm10, Csrp1, Atxn7l3b, Pcdha12, Sprr2e, Prepl, Atp9a, Nsf, Fkbp8, Sh3bp1, Ppp3ca, Kcnk1, P4hb, Entpd2, Tomm34, Nell2, Cbln1, Atp6v1a, Glrb, Anxa5, Syngr1, Cpe, Abca2,
Nckap1, Pygm, Hgs, Scn1b, Clic4, Itm2c, Calb1, Apod, Pcbp4, Pnpla2, Napa, Penk, Ociad1, Pfkm, Gsn, Add1, Pcyt2, Ramp1, Socs5, Ywhah, Syt2, Arhgef25, Rnd2, Ubb, Uqcrq,
Sncb, Rab6a, Ypel3, Lpar1, Ahcyl1, Clptm1, Scrg1, Map1lc3a, Ank3, Tef, Eef1a2, Ndufs2, Adarb1, Enpp2, Mbp, Snrk, Ptprn, MT2A, Spock2, Eln, Calb2, Elovl5, NR1I4, Dbndd2, Nrep,
Tsc22d4, Igdcc3, Pcp4, Btbd3, Pde1b, Krtap5-1, Ncdn, Gpd1, Grin1, Gabrg2, Dio2, Cck, Mid1ip1, Prnp, Tubb4a, Sf3a2, Prkaca, Apoe, Pnkd, Bsg, Ngef, Ddr1, Scn1a, Itpr1, Plk3,
Tradd, Gfap, Tle5, Rogdi, Atp6v1e1, Septin4, Gamt, Hcn2, Lcat, Gad1, Mal, Rmnd5a, Rhob, En2, Nptn, Cst3, Dnm1, Agt, Vsnl1, Syp, Vamp1, Dusp1, Fxyd1, Sox10, Ubl3,
Tmem176b, Specc1, Prkar1b, Syt11, Nefm, Grina, Cox7a2, Ache, Fgf1, Aldh1a1, Qdpr, Ghitm, Slc12a2, Mfge8, Hopx, Inpp4a, Fkbp1a, Foxo4, Cited2, Atp6v0c, Ccndbp1, Atp1a2, St3gal5, Plp1, Hr,
Eif4a2, Gnas, Fth1, Ndrg4, Cbx6, Reep5, Mog, Slc32a1, Ank1, Bcan, Mtss2, Cyc1, Mag, Hsp90aa1, Pltp, Cd81, Ube2l3, Sirt2, Agpat5, Lamp1, Gaa, Chchd10, Ntsr2, Ndufc1, Tuba4a,
Kcnab2, Itm2b, Tspyl4, Thy1, Cplx1, Eno2, Klc2, Atp6v1d, App, Snrpb, Syt1, Htra1, Inpp5a, Rxrb, Selplg, Tspan7, Krt86, Ltbp4, Igsf8, Mobp

Gene set: NFIA DEFICIENCY MOUSE GSE4623 CREEDSID GENE 667
Study: GSE4623
